Gene set: SPRED2
Species: Homo sapiens
Database: Harmonizome dataset CM4AI KOLF21J CRISPRi Gene Perturbation Atlas
Description: sprouty-related, EVH1 domain containing 2. SPRED2 is a member of the Sprouty (see SPRY1; MIM 602465)/SPRED family of proteins that regulate growth factor-induced activation of the MAP kinase cascade (see MAPK1; MIM 176948) (Nonami et al., 2004 [PubMed 15465815]).[supplied by OMIM, Mar 2008] (NCBI Entrez Gene Database, 200734)
Set type: gene perturbation
Association: gene-gene perturbation associations by differential expression of gene A following perturbation of gene B
Measurement: gene expression by RNA-seq

Increased expression (246):
MAP3K7CL SIRPB1 C8orf48 GJA10 SKOR2 MUC5B MTTP KCNJ8 ASB17 GPR21 C11orf86 PCDHB6 RAX VTN AKR7L ROBO4 PPBP TXNDC8 SCGB3A1 PGAM4 TEX13B FGL1 ADAMTS15 TCAF2 SLC9C2
RFPL3 AVP OR4D9 KLLN RXRG NWD1 BOLA2 CD180 AMIGO3 IRX1 NLRP1 S100A3 MAGED4 FAM221B GUCY2D TNFRSF9 GNAT3 RPL3L TDRD6 EDDM3A CD68 RLN1 HMGN3 CHRDL2 LOC124903317
MUSTN1 BDKRB1 OR51M1 ABCA9 CSAG2 STRN4 TMEM119 GPR85 GPR83 LRRC72 STMN4 HAO2 LRTM3 COXFA4L2 CATSPERH THSD8 CIMAP1D H3-7 MYMK H2BW2 TEX55 CCDC198 PABPC1L2B TAS1R2 FAM131C
LOC390937 ELAVL3 SPDYE6 TBX20 RAET1E GUCA1C MS4A6E CD274 CFAP74 TNFRSF13B COX7A1 VIT SAA1 C1QTNF9 TMEM38B LYLDT1 MYH13 GOLGA7B TMEM235 CD79A MAG DAO SLC6A3 RAB7B TEX12
OR56A3 CST7 MAMDC4 TPI1 KNCN ZIM2 SLC32A1 DLX5 CD27 CNTF GABRD SLC25A31 CLEC7A LRRC25 ENDOU MATN4 MR1 MRLN SIGLEC14 LY96 VWA3B KCNN4 DSC1 HRCT1 ADARB1
KLK12 COL6A5 CWH43 VWA3A TAT CLEC4C ITGA10 HUS1B RANBP3L ITGA11 IFITM5 ALOXE3 HLA-DOB HSF4 NMBR SERPINC1 DEFB134 COL22A1 LRRC24 LAMP3 TEX26 BIN2 LRRC31 RIIAD1 ANGPTL6
ST18 GREM1 XCR1 CNGB1 POU4F1 FCN3 ITGAM DNAH8 TSPAN19 C5AR2 BTG4 CARD6 LST1 GSDMC MMP12 CHRM4 SLX1A TOM1L2 MYL3 MIXL1 MYORG PITPNA COA4 CENPM ZFP57
XBP1 CTPS2 ITGAE CEP76 TCF3 WDR5 ID2 ZNF175 PFN1 SUPV3L1 HSPA9 CTU1 TALDO1 BCR ACTL6B BRD7 PSME1 USO1 TLCD3B HSPA4 KCND3 OTUD6A NXPE4 CYRIA PDLIM7
DUT MRPL34 HIGD2A PRKAR2B GPM6B WDR77 AAK1 FAM228B CISD2 HSPA1B IRF2BPL DHX38 LACTB2 NAA40 YBX1 RPLP1 LRRC75A RPL8 BRD3OS SUGP2 TRAPPC1 RBX1 N4BP2 SCN9A EPS8L2
HM13 COG6 ZNF419 NCSTN LBH RPAIN FSCN1 PSAT1 ERBIN CKAP2 RFC5 SET TCP10L CRB3 CD74 BCLAF1 P4HB ZNF280B SHANK3 CENPP KPNA4

Decreased expression (100):
- CFAP299 (cilia and flagella associated protein 299)
- INHBC (inhibin subunit beta C)
- PAX7 (paired box 7)
- LRRIQ4 (leucine rich repeats and IQ motif containing 4)
- NPIPA2 (nuclear pore complex interacting protein family member A2)
- CRYGB (crystallin gamma B)
- NT5E (5'-nucleotidase ecto)
- ZNF600 (zinc finger protein 600)
- ADAMTS18 (ADAM metallopeptidase with thrombospondin type 1 motif 18)
- C5orf46 (chromosome 5 open reading frame 46)
- IL17D (interleukin 17D)
- RBP4 (retinol binding protein 4)
- SLC30A10 (solute carrier family 30 member 10)
- AOC3 (amine oxidase copper containing 3)
- GJA9 (gap junction protein alpha 9)
- PVRIG (PVR related immunoglobulin domain containing)
- DYNC2I1 (dynein 2 intermediate chain 1)
- IRAG2 (inositol 1,4,5-triphosphate receptor associated 2)
- ELFN2 (extracellular leucine rich repeat and fibronectin type III domain containing 2)
- TMOD4 (tropomodulin 4)
- SEC63 (SEC63 protein translocation regulator)
- FMO1 (flavin containing dimethylaniline monoxygenase 1)
- PIRT (phosphoinositide interacting regulator of transient receptor potential channels)
- MIOS (meiosis regulator for oocyte development)
- ABO (ABO, alpha 1-3-N-acetylgalactosaminyltransferase and alpha 1-3-galactosyltransferase)
- CSAG3 (CSAG family member 3)
- FAR2 (fatty acyl-CoA reductase 2)
- RRAGC (Ras related GTP binding C)
- ISM2 (isthmin 2)
- SULT2B1 (sulfotransferase family 2B member 1)
- UPK2 (uroplakin 2)
- SERPINI2 (serpin family I member 2)
- FBXO15 (F-box protein 15)
- VWF (von Willebrand factor)
- LDLRAD2 (low density lipoprotein receptor class A domain containing 2)
- TLL2 (tolloid like 2)
- CCNA1 (cyclin A1)
- DNAJB13 (DnaJ heat shock protein family (Hsp40) member B13)
- SIDT1 (SID1 transmembrane family member 1)
- CREG2 (cellular repressor of E1A stimulated genes 2)
- NDUFAF2 (NADH:ubiquinone oxidoreductase complex assembly factor 2)
- GFOD2 (Gfo/Idh/MocA-like oxidoreductase domain containing 2)
- TMEM229B (transmembrane protein 229B)
- SPRED2 (sprouty related EVH1 domain containing 2)
- PTH2R (parathyroid hormone 2 receptor)
- NDNF (neuron derived neurotrophic factor)
- LRRTM1 (leucine rich repeat transmembrane neuronal 1)
- NTN4 (netrin 4)
- UCK2 (uridine-cytidine kinase 2)
- FCER1G (Fc epsilon receptor Ig)
- OR2F1 (olfactory receptor family 2 subfamily F member 1)
- MYOT (myotilin)
- INSL6 (insulin like 6)
- PKNOX2 (PBX/knotted 1 homeobox 2)
- GPX7 (glutathione peroxidase 7)
- XPNPEP1 (X-prolyl aminopeptidase 1)
- GTF3C4 (general transcription factor IIIC subunit 4)
- KIAA0408 (KIAA0408)
- CBFA2T3 (CBFA2/RUNX1 partner transcriptional co-repressor 3)
- POU5F1B (POU class 5 homeobox 1B)
- KCNH6 (potassium voltage-gated channel subfamily H member 6)
- SMG9 (SMG9 nonsense mediated mRNA decay factor)
- SCAF4 (SR-related CTD associated factor 4)
- PYGL (glycogen phosphorylase L)
- HIBADH (3-hydroxyisobutyrate dehydrogenase)
- DSCAM (DS cell adhesion molecule)
- EXOC1 (exocyst complex component 1)
- GEN1 (GEN1 structure-specific endonuclease)
- SPIN2A (spindlin family member 2A)
- TEX9 (testis expressed 9)
- NTNG1 (netrin G1)
- LYG2 (lysozyme g2)
- KMT5B (lysine methyltransferase 5B)
- RALBP1 (ralA binding protein 1)
- SPTLC1 (serine palmitoyltransferase long chain base subunit 1)
- DLG2 (discs large MAGUK scaffold protein 2)
- DCAF12 (DDB1 and CUL4 associated factor 12)
- ELOVL1 (ELOVL fatty acid elongase 1)
- CDPF1 (cysteine rich DPF motif domain containing 1)
- FLNC (filamin C)
- ZNF586 (zinc finger protein 586)
- FKTN (fukutin)
- NBPF20 (NBPF member 20)
- ADAMTS12 (ADAM metallopeptidase with thrombospondin type 1 motif 12)
- TMEM41B (transmembrane protein 41B)
- ZNF354A (zinc finger protein 354A)
- CERS6 (ceramide synthase 6)
- CBLC (Cbl proto-oncogene C)
- UHMK1 (U2AF homology motif kinase 1)
- ZFP41 (ZFP41 zinc finger protein)
- MIX23 (mitochondrial matrix import factor 23)
- CCDC171 (coiled-coil domain containing 171)
- F2R (coagulation factor II thrombin receptor)
- MTMR9 (myotubularin related protein 9)
- PTRHD1 (peptidyl-tRNA hydrolase domain containing 1)
- CCDC169 (coiled-coil domain containing 169)
- CLIC6 (CLIC family member 6)
- PEG10 (paternally expressed 10)
- TET3 (tet methylcytosine dioxygenase 3)
- NUP107 (nucleoporin 107)
